# nifedipine-1814

Organism: Homo sapiens
Source: Harmonizome dataset CMAP Signatures of Differentially Expressed Genes for Small Molecules
Set type: small molecule perturbation
Association: gene-small molecule associations by differential expression of gene following small molecule perturbation
Measurement: gene expression by microarray

Increased expression (98):
- HNMT (histamine N-methyltransferase)
- CXCL8 (C-X-C motif chemokine ligand 8)
- MICALL1 (MICAL like 1)
- SATB2 (SATB homeobox 2)
- UBE2D1 (ubiquitin conjugating enzyme E2 D1)
- PMAIP1 (phorbol-12-myristate-13-acetate-induced protein 1)
- STAG3L1 (STAG3 cohesin complex component like 1 (pseudogene))
- USP34 (ubiquitin specific peptidase 34)
- SLF2 (SMC5/6 complex localization factor 2)
- TM2D1 (TM2 domain containing 1)
- HSPA1L (heat shock protein family A (Hsp70) member 1 like)
- CLGN (calmegin)
- CXCL3 (C-X-C motif chemokine ligand 3)
- ATP13A3 (ATPase 13A3)
- KRCC1 (lysine rich coiled-coil 1)
- PGAP1 (post-GPI attachment to proteins inositol deacylase 1)
- TRIB3 (tribbles pseudokinase 3)
- TPD52L1 (TPD52 like 1)
- MATR3 (matrin 3)
- RAD52 (RAD52 DNA repair protein)
- ZNF358 (zinc finger protein 358)
- TRIM2 (tripartite motif containing 2)
- CNOT4 (CCR4-NOT transcription complex subunit 4)
- MPDZ (multiple PDZ domain crumbs cell polarity complex component)
- AAAS (aladin WD repeat nucleoporin)
- ISL1 (ISL LIM homeobox 1)
- DAZAP2 (DAZ associated protein 2)
- FCF1 (FCF1 rRNA-processing protein)
- RPUSD2 (RNA pseudouridine synthase domain containing 2)
- RDX (radixin)
- MTRR (5-methyltetrahydrofolate-homocysteine methyltransferase reductase)
- UBE2H (ubiquitin conjugating enzyme E2 H)
- N4BP2L2 (NEDD4 binding protein 2 like 2)
- PRSS22 (serine protease 22)
- DRC9 (dynein regulatory complex subunit 9)
- APOL6 (apolipoprotein L6)
- ANKFY1 (ankyrin repeat and FYVE domain containing 1)
- KDELR1 (KDEL endoplasmic reticulum protein retention receptor 1)
- NCKAP1 (NCK associated protein 1)
- DNAJB4 (DnaJ heat shock protein family (Hsp40) member B4)
- BAG3 (BAG cochaperone 3)
- TGFBRAP1 (transforming growth factor beta receptor associated protein 1)
- CASP8AP2 (caspase 8 associated protein 2)
- KRT4 (keratin 4)
- DEPP1 (DEPP autophagy regulator 1)
- ETV5 (ETS variant transcription factor 5)
- HMOX1 (heme oxygenase 1)
- MTHFD2L (methylenetetrahydrofolate dehydrogenase (NADP+ dependent) 2 like)
- CRYAB (crystallin alpha B)
- MED28 (mediator complex subunit 28)
- TRIM16 (tripartite motif containing 16)
- IER5 (immediate early response 5)
- LEPROT (leptin receptor overlapping transcript)
- MAPK7 (mitogen-activated protein kinase 7)
- CCNG2 (cyclin G2)
- KIAA0319L (KIAA0319 like)
- SLC7A11 (solute carrier family 7 member 11)
- TRPV1 (transient receptor potential cation channel subfamily V member 1)
- PSAT1 (phosphoserine aminotransferase 1)
- GEMIN4 (gem nuclear organelle associated protein 4)
- CDK17 (cyclin dependent kinase 17)
- NIPAL3 (NIPA like domain containing 3)
- HNRNPD (heterogeneous nuclear ribonucleoprotein D)
- TRIO (trio Rho guanine nucleotide exchange factor)
- TMCO6 (transmembrane and coiled-coil domains 6)
- JAK2 (Janus kinase 2)
- PAPOLA (poly(A) polymerase alpha)
- ADAM10 (ADAM metallopeptidase domain 10)
- PTPRE (protein tyrosine phosphatase receptor type E)
- HS1BP3 (HCLS1 binding protein 3)
- FSCN1 (fascin actin-bundling protein 1)
- PAFAH2 (platelet activating factor acetylhydrolase 2)
- AMIGO2 (adhesion molecule with Ig like domain 2)
- ATXN7L3B (ataxin 7 like 3B)
- NNT (nicotinamide nucleotide transhydrogenase)
- BMP2 (bone morphogenetic protein 2)
- TUBGCP3 (tubulin gamma complex component 3)
- FZR1 (fizzy and cell division cycle 20 related 1)
- EGR1 (early growth response 1)
- RPL23AP32 (ribosomal protein L23a pseudogene 32)
- MBD4 (methyl-CpG binding domain 4, DNA glycosylase)
- BBS4 (Bardet-Biedl syndrome 4)
- SRD5A1 (steroid 5 alpha-reductase 1)
- N4BP1 (NEDD4 binding protein 1)
- ZNF177 (zinc finger protein 177)
- MTMR1 (myotubularin related protein 1)
- MEX3D (mex-3 RNA binding family member D)
- AKR1C2 (aldo-keto reductase family 1 member C2)
- HSPA1A (heat shock protein family A (Hsp70) member 1A)
- ATM (ATM serine/threonine kinase)
- STAM2 (signal transducing adaptor molecule 2)
- FANCF (FA complementation group F)
- RBM7 (RNA binding motif protein 7)
- BRWD1 (bromodomain and WD repeat domain containing 1)
- HSPA6 (heat shock protein family A (Hsp70) member 6)
- SOS2 (SOS Ras/Rho guanine nucleotide exchange factor 2)
- APOL2 (apolipoprotein L2)
- LYPD3 (LY6/PLAUR domain containing 3)

Decreased expression (98):
ACOX2, AMPD2, ARHGAP11A, ASTE1, B4GALT2, BANK1, BCAS3, BTBD2, C1R, CABYR, CGREF1, CLDN15, CLIP4, CLN6, CLSPN, CMKLR2, COQ4, CRISPLD2, CYP1A1, DHRS9, DMBT1, DTWD1, EAF2, EFNA3, EFNB1,
ELP3, FA2H, FAM53B, FBXO46, FBXW12, FGFBP1, FKBP8, FUZ, GBF1, GFPT2, HDAC7, HIRA, HLX, HPS6, IFITM1, IL24, KIAA0513, KIF20A, KIFC3, LIG4, MAGEA3, MAGEF1, MAP9, MBD5, MCMBP,
METTL1, MTHFS, MX1, MXRA8, NCS1, NID2, NNMT, NR3C2, NUDT6, ODF2, OVGP1, PARM1, PDGFRL, PLEKHA6, PLEKHF1, POLH, POMT1, PTTG3P, RNF121, ROBO3, RPGR, SAMD9, SCML2, SIGLEC15, SLC25A10,
SLC25A23, SLC2A6, SPATA2L, STAG3, SYT17, SYTL2, TAGLN3, TGFB3, TMEM184C, TMEM40, TMUB2, TNFSF12, TRAPPC14, TSC22D4, TUBA3D, UBE2NL, UBTD1, UNC119, USP19, ZNF215, ZNF385D, ZNF592, ZNF747
